Organism: Homo sapiens
Source: Enrichr library LINCS L1000 Chem Pert
Set type: genes differentially expressed after treatment with a drug or compound
Resource: https://clue.io/

Up-regulated or higher (71):
GRIK1 COL4A3 IL6ST MIA2 DLGAP1 C2CD5 GHR CEP76 ITCH LSM14A ALG12 ADH5 CACYBP ARID4B CBLL1 TANC2 ABCC5 APOE GYS1 COPZ2 AQP7 SLC27A3 EDA ENSA IDUA
BHLHE40 TRIM13 BRD3OS MARS1 VCAM1 ZXDB TAF1A EP400 FOXC2 TACC2 CBFA2T2 STX1A GRM5 ASRGL1 RAB11FIP2 NAXD NOTCH1 DLGAP4 ENPP1 CDC14B GMNN COMMD8 CYLD HLA-DRA CCL2
MSH6 IFNGR1 CHAC1 BATF WSB1 DSG2 HSD17B11 DICER1 CYP2W1 MAPRE3 STK10 IGHM APMAP SNCA CLU IL22RA1 CDC42EP4 AMACR PROS1 CCL25 PTK2B

Down-regulated or lower (12):
- AIF1 (allograft inflammatory factor 1)
- ARHGAP28 (Rho GTPase activating protein 28)
- ARL1 (ARF like GTPase 1)
- ATP8B4 (ATPase phospholipid transporting 8B4 (putative))
- CD164 (CD164 molecule)
- CNIH1 (cornichon family member 1)
- COX7C (cytochrome c oxidase subunit 7C)
- CPA2 (carboxypeptidase A2)
- MCTP1 (multiple C2 and transmembrane domain containing 1)
- MPP3 (MAGUK p55 scaffold protein 3)
- OXCT1 (3-oxoacid CoA-transferase 1)
- PTBP2 (polypyrimidine tract binding protein 2)

Set: CPC018 MCF7 24H-pimozide-10.0
